Organism: Homo sapiens
Source: Enrichr library RummaGEO DrugPerturbations 2025 (part 1 of 2)
Set type: genes differentially expressed after treatment with a drug or compound
Resource: https://rummageo.com/

Up-regulated or higher (1841):
SIRPA, MAFB, GALP, RADX, RCAN2, TICRR, YBX2, PRKCI, FIRRM, SATB1, LAMC1, DNAJC9, AXL, KITLG, GPR161, CDK2, KCNK5, ITGB1, CSRNP1, VGF, NRP1, PARP1, YTHDF2, KIF23, CTSV,
CYBA, TBPL1, SSBP2, GPX3, DIRAS2, RFC2, IRAG1, UBE2D1, ZNF266, VWA8, PCDHB15, FAM161A, PKNOX2, FOXC2, CCDC33, FAM107B, SEPTIN6, PTN, API5, RBL1, CEP192, SYNGAP1, ARL5B, PPM1H, FNIP2,
SOCS2, VANGL1, NUAK2, CCDC28A, ARMCX5-GPRASP2, UNCX, WEE1, PAPPA, TSPAN13, FRMD4B, CECR2, BZW2, ADA, CEP43, DKK1, MEOX1, VAMP8, NCAPD2, ATP6V1B1, UHRF2, SLC39A8, CDC45, XKR5, CDH24, LMNB1,
PARD6G, PSRC1, ITGA9, ADSS2, ZBTB39, ARHGAP20, IQGAP2, EOGT, SELENOK, SLC1A3, LRIG3, RDH10, PTPN13, KIF5A, COL27A1, DCLRE1B, MYRF, KIF21A, CARMIL1, ALCAM, STX3, MAGEB17, AP1S2, TOP2A, ADGRL2,
GTF2A1, KCTD10, RBMS1, PATZ1, MOXD1, NAALAD2, SPDL1, RHOU, KIFC1, FAM117B, ASF1A, ARID3A, TSGA10IP, CELSR2, PCSK5, FLNA, HSPA1A, GMNC, UBC, NUDT21, ZNF740, OBI1, NDRG1, ZNF516, SLC6A15,
CCDC150, APLP1, RRM1, PTBP1, COMMD4, HMGB2, CKAP2L, GNAI3, GINS1, EFNA5, RHBDF2, SLC17A9, ZMIZ1, CAMKK2, HMMR, TM7SF3, NUB1, RCBTB1, MMD, CEP70, MAT2B, OSBPL11, TMEM106C, FUBP1, SH3RF1,
PTCH1, TRIM46, SLC25A15, ZNF286A, WWC3, DPYSL3, KNTC1, OARD1, SLBP, NDRG4, GARRE1, HMGN3, MAPK6, LRRC40, ZNF627, EFEMP1, KLHL24, CCP110, RCAN1, HDAC1, C1orf35, PCGF6, SRD5A1, SUV39H2, CBX1,
STIL, ST8SIA1, MYCN, JAG1, SEMA3D, C5orf34, ECE1, MIS18BP1, HJURP, SLC44A5, TRANK1, HDHD2, KIF4A, NLGN4Y, DIAPH1, NHERF1, FLNB, ETV1, MACROH2A1, ID3, KIF15, ABCB4, DMKN, TSPAN18, ADAR,
FAH, TSPAN2, C9orf40, URAD, SOX4, NEDD9, SENP1, DZIP1L, RSPO3, DOCK4, CDK1, RFTN2, DENND3, FRAT2, CPAP, PTPRA, BST2, CNTRL, B4GALT6, VEGFD, TWIST1, TRAPPC10, ESCO2, N4BP2, S1PR3,
BIRC5, NEK2, IFRD1, SALL4, RNASE1, NEMP1, ZNF101, PRKCH, TYMS, BEND3, CREB3L2, ELL2, LPCAT1, EFCAB11, DSPP, NUDT11, SGO2, NEFM, ARHGEF16, JAKMIP2, FZD9, HLA-B, IFITM1, MAP3K12, GPC3,
XPO1, SLC1A6, MUSK, UNC119B, HOXA3, PGGHG, IPO9, PACSIN2, PFKP, TUBGCP3, ADGRV1, SMC4, MEIS1, CCDC160, H2AZ1, HDAC6, KCNQ2, IKZF4, XPR1, IFITM2, PCDHGA11, GAD1, PDIA3, PIDD1, H2AZ2,
FLT4, PPP2CA, MZT1, DPY19L1, THBS1, CTCF, RAB33B, EPB41L4B, LYN, PDE3B, SLF1, FIGNL1, IL17RD, SP3, UBE2T, FBLN7, HAPLN3, POLD3, SLC4A7, CDC42EP4, ESPL1, NR6A1, CHKB, DBF4B, NFYA,
FBXO33, SV2A, MEX3C, FAM181B, TMEM165, APLP2, LZTS3, PPP4R1, SLC31A1, MIS12, ARHGEF25, MYO5C, NUP85, H2AX, NDE1, SACM1L, CPT1B, MDC1, REXO5, TNF, FHDC1, LIN28A, PLEKHG4B, EMSY, RNF182,
SPINT2, PHTF1, MDK, EIF2AK3, CHRNA5, HEG1, ATP1B2, NCAPG, KANK3, RHPN1, CEP55, DDAH1, STX7, LRRC8D, DUSP6, ILF3, ZBTB46, ZFP42, KRT18, IQSEC3, LUC7L2, SMAD4, ZSWIM5, ZNF738, SPIN4,
TP53, HOXB8, MMUT, AGPS, NEO1, EBF2, GNAL, MARCHF5, POLE, SERINC5, PHC2, SACK1H, KCTD1, FGD6, NR2F6, CES1, SPATA33, DSN1, CLCN3, YWHAQ, SLC39A6, SEMA5A, PIH1D1, DUSP5, FEN1,
TFPI2, USP32, KLRC2, DDB2, RGS20, CDC6, GRIK5, PTPRK, SPSB1, WDR54, EPHA2, DPF3, RAD51AP1, SBF2, NUP50, GNPDA1, KLK6, VCL, IFT70A, LYPLA1, SAE1, TMEM14C, PIF1, TNFRSF10D, ATF3,
CIP2A, SIPA1L1, RCC2, GPSM3, KDR, NMRAL1, CLSPN, PDE9A, NBR1, HSPA2, UST, KLHL7, CDC25A, DSE, GTF3C2, DDX5, SOX5, ZNF532, RBPMS2, IFT81, SLC43A3, DLL3, GLUL, LRRC15, NTRK3,
FABP5, FANCM, LPAR6, FST, PPL, RFWD3, MAP3K9, LMO2, COL8A1, RAP1GAP2, ZNF704, ADM, RANBP1, KIRREL1, FLT1, SSBP3, AMIGO2, KLF11, TES, CCNF, GPR75-ASB3, NUP153, NUSAP1, TMEM68, NUP107,
PICK1, NIPSNAP1, F2RL1, PELI2, LRRC4, H3-3B, TAGLN2, CNOT2, ZNF214, ETS1, SVIP, ZBTB9, XPO7, USP6NL, ACAP2, CTHRC1, MEIS2, TGFB1, CTTNBP2, DCAF12, CPNE8, SANBR, ZNF620, IGDCC3, HMGN1,
ENPP2, ETV4, SPX, DOK4, PTBP2, E2F5, ITGAV, BEX2, DRAXIN, DTX3, HNRNPLL, UNC5D, CAP1, TMEM237, WDR33, TCEA1, CSNK1A1, NFRKB, DCBLD2, F2R, PRL, KIF11, HMGXB4, NAE1, ARHGEF10L,
ITGA8, TSPYL4, GIGYF1, SRPK1, MECOM, WDR86, RAB39B, MBTD1, MPP7, RECQL5, PCLAF, PLCB2, MSANTD3-TMEFF1, CSE1L, MCM10, DOCK5, CNOT9, VSIG2, TIMELESS, MAML2, TIAM1, KIF3C, NR1D2, HNRNPH1, TTLL4,
G2E3, UBP1, GASK1B, EME1, BUB3, CD4, TPBG, MSANTD3, PAG1, FAIM, PAIP1, ANXA5, LIMD2, AGTPBP1, UBXN4, PDK3, B3GALT1, DLEU7, SEMA4D, LIN28B, APMAP, RTKN2, DNAAF2, VAV2, SPAG5,
TMEM59, TUBB3, TSPAN14, ATAD2, FUS, SYT1, PNKP, MYO10, BMP3, RACGAP1, NREP, TWF1, SHROOM2, LRRC49, CENPC, SH3BGRL2, UBXN11, OCIAD2, ERVMER34-1, HACE1, LYPD6, SHCBP1, PLEKHB2, PPM1D, TP53INP1,
PLSCR1, TSPOAP1, COTL1, CTNNA2, BAHCC1, CTPS2, GNAQ, DSG2, IER3, GDF11, KLC4, PTGFRN, DDAH2, ELOVL2, CRYBG2, SOX13, SKA1, NCAPG2, DDIAS, HAUS2, IGF2BP1, STK39, DEPDC1, IL18, BRD7,
POU2F1, LRIG1, MAPK10, KDM1A, SDC2, PIK3CB, LRR1, LPIN2, FGD5, BMP5, RHOH, SLC38A2, MTFR2, TNMD, PDCD10, EPB41, B4GALT5, RNGTT, WIPI2, HSDL1, TENM4, MGME1, GCNT2, TMEM41B, NRP2,
MCM6, PCNX2, POLR1B, RFX3, HOXB6, HOXB9, CAMKV, PDGFRB, CCDC85C, TNFAIP2, SLIT2, MYBL2, CHMP1B, BAZ2A, FSD1, B4GAT1, CDKN2AIP, G3BP1, FAXDC2, LZTFL1, TRIB1, HNRNPK, ZNF385A, NR2C1, CHRNA3,
TMEM123, DIXDC1, ARHGAP11A, INIP, RAB31, RNASE7, GPC6, RHNO1, SRSF7, IFI16, ANKLE1, CENPU, PTPRF, MYH10, SDC1, INPP5F, STOX1, ERRFI1, PITRM1, FBXL5, KIF5C, TCF20, JPH3, PYM1, XPC,
HNRNPM, DCBLD1, LYPD6B, MINK1, DSCC1, MPZ, HNRNPUL2, GCGR, ERCC6L, VPS4B, NSMCE4A, NLK, SNCG, ELMOD2, MRPS6, TRPC1, CDC42BPG, CRHBP, AARS2, NSUN7, CALM2, ATP6V1H, SLC38A9, ADAT1, STXBP5L,
NEIL3, GMCL1, AFF1, PTCHD4, NDC1, SEPHS1, DYNC2H1, CYTH2, ARMC9, GNB4, RIMS2, SEPTIN2, KCTD6, CXADR, ATP6V1A, STXBP3, FOXM1, CEP135, RANGAP1, HNRNPU, ARHGEF12, PLCH1, CLSTN1, SLC6A4, MSX1,
MSI1, PIK3R3, MTA3, ZNF331, ZNF326, WFIKKN1, COL4A1, PRKACB, LANCL1, ZBTB21, TMEM178A, CASP6, GTPBP3, SDC4, SLC24A1, HUNK, MRE11, KIF20B, KIF18B, SCML2, B3GALT5, HOXA5, GREM1, SLC37A1, SHF,
ZNF185, EXOC6B, FSBP, SLC39A14, SULT1C4, TRIM62, BARD1, GNG11, MAPK1IP1L, GFPT2, DACT1, NAP1L5, SYT12, EXOC3L2, CCDC77, KHDRBS3, GBE1, APOBEC3B, RFC4, PDE7A, ELMO1, FIGN, PTTG1IP, HMGA2, CORO2A,
HNRNPA3, DUT, CDCA5, SEZ6L2, KBTBD7, TRIM33, ZIK1, GFRA3, SYT6, SPSB4, FILIP1L, NIPAL3, SLC25A13, TRAIP, HNRNPA0, UHRF1, SUV39H1, SET, WNK4, OSBPL8, CAPN5, KCNMB4, SMC1A, C1RL, SEMA3A,
SMARCA5, PARP4, CACNG7, SLC2A1, CCDC136, HMGB3, CPT2, MEIS3, HOXD4, YPEL1, PIMREG, GREB1, PGM2L1, GREB1L, CLXN, SYNM, AURKB, RNF141, VANGL2, TUBB4B, DCAF7, MTBP, MOGAT3, ZGRF1, UBQLN1,
STAT6, DDX3X, SLC35F2, BGN, MARK1, FBN3, GLCCI1, HACD2, KLF3, PLPP6, BMF, BUB1B-PAK6, PARP8, B3GNT2, SLFN13, CDKN2B, IGSF3, CACHD1, FAM217B, PPP1R26, DMRT2, WNT5A, PTPN14, ZNF85, NUP43,
DHFR, CEP44, ACBD7, HNRNPAB, PHF6, ATG16L2, SLC27A3, GLOD4, SRR, MTPN, LPIN3, UPP1, BMP2, CD200, ZNF664, NT5DC1, SUSD5, SMARCA4, DACH1, MMP1, BRIP1, TSC22D1, UNKL, SNX10, KPNB1,
SMC3, CDC23, SALL1, CFAP91, STRA6, HAUS5, PAX3, RFC5, FRMD4A, SLC25A27, GSTP1, KIAA1958, TMEM50A, MYH9, WDHD1, PIK3C2A, CHAF1B, TOMM34, PCDHA10, AUNIP, DNAJC10, RGS5, SOAT2, DUSP4, MGAT5,
HLA-A, MYO1B, SIGLEC10, GTSE1, HOXC6, ATP1B1, ST6GAL1, CDCA7, GTF2H4, MSH6, INPP5E, CCNJL, MSH5, CNN1, ANLN, LBR, KIF20A, SMARCB1, MAGED4, KNSTRN, OGA, CERK, CDH13, RAB27A, RAB3B,
CKAP2, LAMA5, TIPARP, KANSL3, SMIM14, DERA, ECT2, MAD2L1, CCDC15, STC1, EFNA2, FANCG, DDX11, MELTF, SRSF2, BUB1B, ZFAND5, PLCG1, FTL, NINL, CITED2, FANCD2, PDE4B, PARPBP, FBXO5,
COASY, PCDHGC4, FGF10, ERMP1, CPXM1, CCNJ, HYOU1, CENPO, ZMYM3, ZNF43, AFF2, BMP7, REC8, PROS1, E2F7, SAP30, PGAP1, HNRNPA2B1, STK24, MMP12, ARID1A, TRA2B, ANGPT1, CPA4, TM4SF1,
CENPVL3, C8orf33, SLC26A6, PTPRG, RANBP17, RECQL, H1-10, JADE3, SLC22A15, RAB28, IP6K2, SLC9D1, MTCL2, BCL6B, CHD7, BRCA2, HELZ2, MATN3, HOXA1, CENPH, PTPRU, TNFRSF10B, CAPRIN1, SALL3, UGDH,
MCL1, TCF19, GCNT4, ZMAT1, TSPAN5, ZNF608, SRSF9, SRSF10, SLC38A4, PRKD2, ZBTB16, GINS2, DACT2, CHAF1A, WASF1, MAP3K1, NUP160, LRRC8A, MIS18A, CALD1, RHOB, ASCC3, HIPK1, SIPA1L3, PITPNM1,
CDC20, CRB2, POC1B, NRM, MCM5, SRSF3, NT5C3A, SLAIN1, G3BP2, GANAB, CLIP1, CNOT1, MPP2, SLC5A3, NDC80, DNAH9, SLC35B4, MUC3B, DHX9, BCL9, MYO6, ELAPOR2, NPPB, HDAC5, CDS2,
TNS3, MTARC1, LAPTM4B, EYA1, CENPA, BEX4, AP1S1, NTS, UBE2L6, COL26A1, HNRNPH2, AP1G2, SDK1, ADCY5, PKN3, ITPR1, MKI67, PCDH11X, ABI2, SDCBP, MYLIP, PAFAH1B2, PHACTR2, PRCP, PELI1,
TMEM107, ADH5, TRIM59, CNIH4, FZD2, KDM2B, MELK, TEDC2, PREX2, GCNT1, CEP128, IQGAP1, ARAP3, TSLIG3B, RNPEP, CEP72, CKS1B, IGF1R, PGRMC1, POU6F2, LPP, RCOR2, TMEM181, CUL4B, PERP,
LOXL4, CRABP2, YWHAH, RESF1, CCDC74A, PFKFB4, GM2A, CCDC50, MCM4, NFATC2IP, SMOC1, SNX2, CCN2, RTTN, TPGS2, GMPS, SYNDIG1, CXXC4, LARGE1, ZIC2, TROAP, GJD3, MGAT4B, PPY, ADNP,
KIF18A, ST8SIA6, UBD, FOXD1, XRCC5, CLCA2, SCML4, HOXC8, TTLL6, CBX2, EIF5, AGPAT4, RAD54B, LCORL, TET1, EMB, ANKRD33B, TAGLN, ARRDC3, CRIM1, STK4, PTBP3, TDP1, ACTN1, TGFBR1,
CDCA3, KCNMB1, TTC7A, PAGR1, TXNDC16, ARRB1, MCM8, HOXB2, ANGPT2, COL4A5, MMS22L, RB1CC1, NRG3, HOXD3, PPP3CA, USP33, YAP1, ORC6, RHEB, ASPM, TNFRSF21, GGH, POLK, CNTNAP2, TMBIM6,
LSR, ZWILCH, RNASEH2A, MGST1, MACROH2A2, PBRM1, FOXRED1, PAWR, CNPY2, LIMS1, CHRNB4, RBM15B, LMO4, HP1BP3, ASF1B, NUDT19, ARL6IP1, MARCHF6, GLI3, QPCT, AMOTL1, STRN, CST1, ARHGAP17, BAX,
PRICKLE1, CDCP1, HOXD1, NAP1L4, NID1, LMOD1, PLEKHH1, CSRP1, RAB11A, ERLIN1, RGCC, ZIC3, ABRACL, PLEKHG3, EPPK1, SOX9, COL4A2, PCDHGA10, ABCA1, KRT19, SINHCAF, PPP2R1B, MSI2, PRIM2, PRDX3,
TONSL, FBXO21, INAVA, PROSER3, SLC36A4, DLGAP5, SEPTIN11, IFFO2, KNL1, CBX5, ABHD12, MYL7, HAUS1, HIVEP1, USP44, CKAP5, KCTD9, BAALC, SRP9, DRAM1, DIAPH3, MARCKS, PM20D1, HELLS, TLE1,
CLDN23, RNASEH2B, ANKRD44, PKN1, CLIC1, KALRN, USP37, VEZF1, SRXN1, RNF145, HOXA7, HMGN5, TSHZ1, COL4A6, ATP13A3, NCAPD3, PHLPP1, COLEC12, NRIP1, CHTF18, POGLUT2, SOWAHB, CLDND1, PSMC3IP, CREB3L4,
MATCAP2, JADE1, CENPQ, AFF3, SACK1D, MMP2, DENND11, WDR48, PPIP5K2, EZR, SRP14, SLC6A6, CYTL1, PICALM, TMEM98, TRIP13, MSGN1, CCNB2, OSER1, SPRY1, EPB41L5, ZNF215, DONSON, METTL24, XKR4,
MASTL, ARPC5, UBALD2, GSK3B, SLC38A1, SBK1, PNRC2, HAT1, IQGAP3, FZD6, BTBD3, LSAMP, ST6GALNAC3, HMGCR, ZNF33A, ZNF670, GSTCD, NASP, PBK, CDC25C, TEK, TNFRSF10A, GMNN, CA12, AAGAB,
PELO, NIF3L1, AURKA, NUP210, FGFR2, CCDC138, POU3F2, TMEM209, MCAM, TUBD1, CPT1C, DYNLT3, TMEM169, AGBL5, ICAM1, SKA3, IFT140, PLAU, DNAAF11, TMSB15C, ANKRD40, DCLRE1A, XRCC1, PTK2, RAB30,
NCAPH, EDAR, RNF38, CNOT6, MED23, LRRC8B, PSIP1, SFPQ, CEP85, ARSI, KLHL4, RBM23, FOXO3B, SHMT1, HOXB1, RAP2B, RNF220, BET1, SP6, CENPE, TFPI, APCDD1, HSPA13, MCM7, PLEKHA8,
ATP11A, LGR4, POLR1F, KBTBD2, SAV1, CLIC6, LRRFIP2, SLC7A3, KMT2E, MAP2K6, KCNH8, PRKAR2B, KDM3B, HOXD9, ZC3HAV1, NUP205, SALL2, SLC43A2, PCDH10, MYLK, MOCS1, RCAN3, ELOVL6, SPTBN2, LIN54,
INAFM2, AKIRIN2, APBA2, GNA13, CTTNBP2NL, LRATD1, OIP5, TMT1A, SYTL1, CMTM6, DIP2A, POLR1A, CDCA2, MTA2, RND2, HEY2, UBXN7, FBXO7, DGKA, LRRC42, ISCA1, RFX7, ARHGEF19, IVNS1ABP, AP2B1,
SCLT1, COL9A2, C11orf58, CHEK1, ASIC1, WDR62, CASK, ARID2, GABPB1, FRZB, SEC23B, FAM169A, SH3D19, EDN1, PKN2, NQO1, HMGA1, C17orf75, ADAM17, SH3BGRL3, CHD1L, DYNLT2B, KIF22, ASTN1, ANXA3,
CD74, TNFRSF1A, NDNF, CENPW, ARL6IP6, TMPO, PGAP4, CENPS-CORT, COL7A1, ANK3, KHDRBS1, PARG, ACTL6A, CNTNAP3B, SRSF1, FAM124A, ATAD5, DSC3, CPVL, ABHD2, ACADVL, BRCA1, ADNP2, GPD2, LAMA1,
NMT1, RPS6KA3, APBB1, PMEL, ALDH1A2, EIF4E, PPT2, ACVR2B, CDH2, LRRC8C, ACER2, CYP26A1, ANXA1, RAD54L, ZFP36L2, HOXA9, ATRNL1, PLS1, CREBL2, CPOX, ALDH16A1, RAD18, YEATS4, KLHL5, SORL1,
CENPF, SLC25A21, ANO9, CA14, KIF2C, DTL, ING4, BRI3BP, PPIP5K1, UBA2, TTK, MTF2, PHIP, PLXND1, RFT1, POTEF, SAAL1, AZIN1, ECM1, KLHL23, STPG1, RDX, CEP250, CBL, SMARCD1,
CCND1, TNFRSF19, CDX2, NR2F1, RGMB, ZIC5, RAD51, CENPI, SPC25, ANP32A, TXNDC12, LPAR2, GTF2I, PLVAP, ICMT, DNMT1, LGALS12, ELF2, GULP1, TPM4, FAM111B, ITGA3, CADM1, ELAC1, RAP1B,
DHDDS, PCNA, SACK1G, ESYT2, CPNE4, NEFL, DNAH5, MTUS1, TBC1D4, KRT8, NSD2, ACSS3, PAICS, NAT8, SLC37A4, YWHAB, NAP1L2, CEP295, PRR11, MCM3, CD2AP, PRC1, DPYSL2, TRIM71, CPAMD8,
NHLH2, OXR1, CCDC152, RMI1, PCDHGB7, CDC7, ZNF114, SGO1, RBPMS, DNA2, FCHSD1, AFDN, CTBP2, CHEK2, MCMBP, ADARB2, ADGRG6, GINS3, SIN3A, STXBP2, KBTBD11, CXXC1, FAM76B, UMPS, SATB2,
RIC3, BOC, VAV3, CELSR3, DPP4, RBBP4, BNC1, IGF2BP3, ARHGAP42, REEP4, PTPN3, TMEM128, HOXB3, PIGA, CBFB, FBXO43, PLCB4, HOXC4, BCAR1, SCAND3, THAP10, GALNT1, ANKRD28, GINS4, UBE2C,
CARD8, ILK, CCDC34, CTNNB1, GUSB, LARS2, ARHGAP19, DHX40, MINPP1, KIF26B, CNTNAP3, POC1A, FBN2, PRSS23, LEF1, CENPV, FANCF, SAPCD2, SLC39A10, SLC22A23, SLC16A1, MFGE8, DPPA4, KDM5B, ALDH7A1,
MPP3, TCF7, ORMDL3, LCTL, PDIA4, CCNB1, ARID3B, GRK5, PDIA6, JPT2, PRIM1, NTN1, PLK4, EAPP, TPX2, ETS2, TACC3, PLIN2, MYO1D, DENND5A, XRCC2, TMSB15B, SPRING1, NUDT10, ORAI3

Gene set: GSE164874 5 V 9 PREDNISOLONE HUMAN
Study: GSE164874
